# CPC001 VCAP 6H-u-74389g-10.0

Organism: Homo sapiens
Source: Enrichr library LINCS L1000 Chem Pert
Set type: genes differentially expressed after treatment with a drug or compound
Resource: https://clue.io/

Up-regulated or higher (27):
- ABL1 (ABL proto-oncogene 1, non-receptor tyrosine kinase)
- ARHGAP28 (Rho GTPase activating protein 28)
- ARHGAP33 (Rho GTPase activating protein 33)
- ATF7IP (activating transcription factor 7 interacting protein)
- ATP2B1 (ATPase plasma membrane Ca2+ transporting 1)
- ATP2B2 (ATPase plasma membrane Ca2+ transporting 2)
- CA12 (carbonic anhydrase 12)
- CCDC144A (coiled-coil domain containing 144A)
- CLEC7A (C-type lectin domain containing 7A)
- DAP (death associated protein)
- DHRS2 (dehydrogenase/reductase 2)
- DSG2 (desmoglein 2)
- EIF5A (eukaryotic translation initiation factor 5A)
- FN1 (fibronectin 1)
- GPR161 (G protein-coupled receptor 161)
- HBB (hemoglobin subunit beta)
- NAXD (NAD(P)HX dehydratase)
- NOTCH1 (notch receptor 1)
- NPRL3 (NPR3 like, GATOR1 complex subunit)
- NTRK2 (neurotrophic receptor tyrosine kinase 2)
- OR10J1 (olfactory receptor family 10 subfamily J member 1)
- PLS1 (plastin 1)
- PSMD9 (proteasome 26S subunit, non-ATPase 9)
- TRAPPC6A (trafficking protein particle complex subunit 6A)
- UBE2J1 (ubiquitin conjugating enzyme E2 J1)
- ZSCAN18 (zinc finger and SCAN domain containing 18)
- ZSCAN2 (zinc finger and SCAN domain containing 2)

Down-regulated or lower (22):
AKT1, AP1S1, CDKN2D, COMT, EID1, FKBP4, HLA-DRA, KLHL20, MAGI1, MS4A4A, NPAS2, NPEPL1, PPP1CA, PRPF18, PSMG1, RBM6, REEP4, REEP5, RPA1, SMNDC1, SYNRG, TAF6
